Organism: Homo sapiens
Source: Enrichr library LINCS L1000 Chem Pert
Set type: genes differentially expressed after treatment with a drug or compound
Resource: https://clue.io/

Up-regulated or higher (145):
MX1, HTATIP2, ABCG1, CD24, SULT1A1, ERBB3, PNRC1, EFNA1, LOC399491, IFI44L, LXN, GCNT3, IFI6, SPINT2, CD55, CDH17, FGFR2, CTSA, CST1, PLPP2, RNASET2, CTSE, SMPDL3A, MFAP5, PKD1P1,
AGR2, GAS6, CP, WIPI1, SERPINB9, KDM5B, PBXIP1, CAPG, H3-3B, GNB5, TNFSF10, CBS, SNHG32, RABAC1, AHR, PTPRF, PSMB8, S100P, CCPG1, SYT17, HLA-B, TRIM8, PTCH1, TUBA1A, CLCA1,
IDS, IGBP1, SDC4, P2RX4, ASAP2, FAM114A1, SLC1A1, LEFTY1, GABARAPL1, MXI1, FOXO4, MTSS1, TMC5, MT1F, ARMCX1, APOD, NUPR1, GULP1, GRN, NPIPA1, MVP, SOX4, SYT1, KLHL24, BEX1,
AKR1C3, TACC2, AOC1, GOLPH3L, SERPINB1, SMAD3, NEAT1, HBP1, RETREG1, BASP1, FCGBP, SAT1, LIMS1, HLA-DQA1, WDR45, OAS1, ERBB2, HSD17B11, GCC2, TPP1, MT1X, CRISP3, MAP2K5, H2AC6, SYNE2,
BAG6, WWOX, YIPF6, RARRES1, PLCB4, ASS1, ORAI3, DIAPH2, EZR, PLPP3, KDELR3, RAP1GAP, VIM, SLC26A2, HLA-E, CDK19, KLF5, IRS2, LHPP, TXNIP, CFTR, PROM1, GPATCH8, VAT1, VPS13B,
STXBP1, ASMTL, H2AC25, DNAJB2, HOOK2, CDKN1C, KRT20, YPEL5, CYFIP2, CYBA, MYLK, HERC6, CCNG2, IRF9, GOLGA8A, CEACAM5, ISG15, FBLN1, HLA-F, IFITM1

Down-regulated or lower (108):
ABCE1, AK4, ALDH1A3, AREG, ARPC5L, ATAD2, AUTS2, BIRC5, C1QBP, CALR, CCNA2, CCNF, CDC25A, CDC42, CDC45, CDC6, CDCA3, CDK1, CENPU, CHEK1, CHEK2, CHI3L1, CSE1L, CTNNAL1, DDX10,
DHFR, DNAJC9, DONSON, DTL, EBP, EIF1AX, EMP1, ENO1, EREG, EXO1, FABP5, FEN1, FOSL1, FST, GINS1, GINS2, GINS3, GRWD1, HAT1, HLA-DQA1, HLA-DQB1, HPRT1, HSPD1, IFRD2, KCTD12,
LTF, MAD2L1, MCM10, MCM2, MCM3, MCM4, MCM5, MCM6, MELK, MRTO4, MTHFD1, MYBL2, NCAPG, NME1, NOP16, NOP56, NPY1R, ODC1, OIP5, PAICS, PARP2, PCNA, PEA15, PLK1, POLE2,
POLE3, PPAT, PRIM1, PRKCH, RAD51, RAD51AP1, RANBP1, RFC2, RFC3, RFC5, RRM1, S100A8, S100A9, SCGB2A2, SERPINB2, SHCBP1, SKP2, SMC2, SPC25, SRM, SUV39H1, TACC3, TIMELESS, TIPIN, TK1,
TMEM97, TNC, TPM4, TRIP13, TYMS, VRK1, YWHAE, ZWINT

Gene list: LJP009 HT29 24H-GSK-1059615-10
